Gene set: Captopril_SW 1088
Species: Homo sapiens
Database: Harmonizome dataset Tahoe Therapeutics Tahoe 100M Perturbation Atlas
Description: Captopril perturbation in SW 1088 cell line (Tahoe Therapeutics)
Set type: drug perturbation
Association: gene-drug perturbation associations by differential expression of gene following drug perturbation
Measurement: gene expression by RNA-seq

Increased expression (100):
NAMPT, FAM13A, MT2A, ERRFI1, ERO1A, ZNF292, NFAT5, B2M, PGK1, STC1, GBE1, CD44, ELL2, HILPDA, UBA6, KMT2E, RICTOR, ATP13A3, FTL, P4HA1, OSBPL9, PAG1, EPS8, WSB1, RAB1A,
ANXA2, RBM25, RPS8, TMEM165, SPAG9, GPRC5A, RAB8B, ABI1, TENT2, TFG, BACE2, RYBP, NAP1L1, WTAP, RTN4, CNOT8, MARK3, ARID4B, DLG1, RPL26, UBR5, RBM39, CDC73, TMEM39A, HYCC1,
RPS24, RPL34, MORF4L2, RARS1, HIF1A, GOLGA4, ARHGAP5, VIM, RLF, PPP1CB, ETS1, RPL5, ANXA5, PAN3, RAB6A, RNF114, EIF2AK3, RPS6KA3, MATR3, RPL17-C18orf32, RPS3, TRA2A, ZNF217, SETD5, RPS12,
AKAP12, NF1, KDM6A, RAP1B, ARRDC3, RBFOX2, B4GALT5, RPL36, SERTAD2, YEATS2, PRKD3, QKI, RBM6, RPL12, MTF2, PTN, RPS27, NPM1, RPL13A, WAC, CDK7, UBE2D3, NDUFS4, ERC2, LGALS1

Decreased expression (100):
- COL6A3 (collagen type VI alpha 3 chain)
- IGFBP3 (insulin like growth factor binding protein 3)
- FN1 (fibronectin 1)
- F3 (coagulation factor III, tissue factor)
- MAP1B (microtubule associated protein 1B)
- POTEF (POTE ankyrin domain family member F)
- COL1A1 (collagen type I alpha 1 chain)
- TIMP3 (TIMP metallopeptidase inhibitor 3)
- AHNAK (AHNAK nucleoprotein)
- SPARC (secreted protein acidic and cysteine rich)
- MYH9 (myosin heavy chain 9)
- CANX (calnexin)
- PKM (pyruvate kinase M1/2)
- C1D (C1D nuclear receptor corepressor)
- SEPTIN7 (septin 7)
- PHLDA1 (pleckstrin homology like domain family A member 1)
- MSN (moesin)
- NCOR2 (nuclear receptor corepressor 2)
- LDHA (lactate dehydrogenase A)
- SOD2 (superoxide dismutase 2)
- SDC4 (syndecan 4)
- ECE1 (endothelin converting enzyme 1)
- LPP (LIM domain containing preferred translocation partner in lipoma)
- LOC112694756 (uncharaterized LOC112694756)
- HDLBP (high density lipoprotein binding protein)
- TGFBI (transforming growth factor beta induced)
- PDIA3 (protein disulfide isomerase family A member 3)
- COL7A1 (collagen type VII alpha 1 chain)
- FNIP1 (folliculin interacting protein 1)
- ZBTB20 (zinc finger and BTB domain containing 20)
- SMYD3 (SET and MYND domain containing 3)
- ITGAV (integrin subunit alpha V)
- TNS3 (tensin 3)
- IL6 (interleukin 6)
- ITGA3 (integrin subunit alpha 3)
- ITPR1 (inositol 1,4,5-trisphosphate receptor type 1)
- AP3B1 (adaptor related protein complex 3 subunit beta 1)
- FTH1 (ferritin heavy chain 1)
- TIMP1 (TIMP metallopeptidase inhibitor 1)
- EGR1 (early growth response 1)
- VEGFC (vascular endothelial growth factor C)
- HLA-C (major histocompatibility complex, class I, C)
- CDH13 (cadherin 13)
- ANKIB1 (ankyrin repeat and IBR domain containing 1)
- SLC8A1 (solute carrier family 8 member A1)
- HMGA2 (high mobility group AT-hook 2)
- VCL (vinculin)
- DDX17 (DEAD-box helicase 17)
- ENO2 (enolase 2)
- RRBP1 (ribosome binding protein 1)
- ACTN1 (actinin alpha 1)
- DSTN (destrin, actin depolymerizing factor)
- MAP1LC3B (microtubule associated protein 1 light chain 3 beta)
- TAGLN2 (transgelin 2)
- NPAS2 (neuronal PAS domain protein 2)
- COL6A1 (collagen type VI alpha 1 chain)
- MBD5 (methyl-CpG binding domain protein 5)
- IFIT2 (interferon induced protein with tetratricopeptide repeats 2)
- PSD3 (pleckstrin and Sec7 domain containing 3)
- CDK13 (cyclin dependent kinase 13)
- CENPF (centromere protein F)
- COL1A2 (collagen type I alpha 2 chain)
- ZEB1 (zinc finger E-box binding homeobox 1)
- RALY (RALY heterogeneous nuclear ribonucleoprotein)
- HIRA (histone cell cycle regulator)
- UBE2D2 (ubiquitin conjugating enzyme E2 D2)
- SEMA3A (semaphorin 3A)
- PDXDC1 (pyridoxal dependent decarboxylase domain containing 1)
- APLP2 (amyloid beta precursor like protein 2)
- ROBO1 (roundabout guidance receptor 1)
- COL5A2 (collagen type V alpha 2 chain)
- LOXL2 (lysyl oxidase like 2)
- GAPDH (glyceraldehyde-3-phosphate dehydrogenase)
- RBMS1 (RNA binding motif single stranded interacting protein 1)
- CYP1B1 (cytochrome P450 family 1 subfamily B member 1)
- TFPI (tissue factor pathway inhibitor)
- SLC38A2 (solute carrier family 38 member 2)
- EIF4G3 (eukaryotic translation initiation factor 4 gamma 3)
- PLEKHA5 (pleckstrin homology domain containing A5)
- GSE1 (Gse1 coiled-coil protein)
- EEF2 (eukaryotic translation elongation factor 2)
- SLC39A14 (solute carrier family 39 member 14)
- LARP1 (La ribonucleoprotein 1, translational regulator)
- ACTG1 (actin gamma 1)
- KIF4A (kinesin family member 4A)
- LOX (lysyl oxidase)
- LMNA (lamin A/C)
- MGRN1 (mahogunin ring finger 1)
- KLC1 (kinesin light chain 1)
- PDLIM5 (PDZ and LIM domain 5)
- ATXN1 (ataxin 1)
- MYADM (myeloid associated differentiation marker)
- ITFG1 (integrin alpha FG-GAP repeat containing 1)
- GOLGB1 (golgin B1)
- SSBP2 (single stranded DNA binding protein 2)
- SLC6A8 (solute carrier family 6 member 8)
- CALR (calreticulin)
- BCAR1 (BCAR1 scaffold protein, Cas family member)
- FBN1 (fibrillin 1)
- CLIC4 (CLIC family member 4)
